Organism: Mus musculus
Source: Enrichr library Gene Perturbations from GEO
Set type: genes differentially expressed after knockdown, knockout, mutation or overexpression of the named gene
Resource: http://www.ncbi.nlm.nih.gov/geo/

Up-regulated or higher (232):
1110006E14RIK, 1700010L04Rik, 1700034P13Rik, 2210039B01Rik, 2610028L16Rik, 2700012I20Rik, 2900056L01Rik, 4833413G10Rik, 4833447P13Rik, 4930480G23Rik, 4930567K12Rik, 4930592C13Rik, 4933411E02Rik, 4933438K21Rik, 5730409N24Rik, 5730507C01Rik, 6030422H21Rik, 6430562O15Rik, AA415038, Abcc3, Abcg2, Acot1, Acyp2, Adcy6, Adora1,
Akr1b8, Alas2, Angptl4, Aox1, Ar, Arfgap3, Arrdc2, Arsa, Asic5, Asns, Atg16l2, Atoh8, AU015558, AU021760, B430203I24Rik, B830012L14Rik, Bach2, Bag3, Bcl6, Bmyc, C230007H23Rik, C530044C16Rik, C6, C9, Card10,
Ccdc120, Ccn1, Ccn2, Ccnb1ip1, Cd207, Cdk1, Cfap46, Chpt1, Cks1b, Clmb, Col27a1, Cpeb1, Crct1, Crip3, Cry2, Crygn, Csprs, Ctcflos, Cyp2b10, Cyp2c55, Cyp2d9, Cyp3a11, Cyp46a1, Cyp4a12a, Cyp4a14,
Cyp4b1, D030029J20Rik, D630033O11Rik, Ddah2, Ddx3y, Degs1l, Dio3os, Dnajb1, Dnajb9, Dnase1, Dnd1, Dpy19l3, Dusp1, Eif2s3y, Elac2, Elovl3, Ephx1, Erln, Fgf21, Fitm1, Fnbp1l, Fthl17a, G0s2, G6pc1, Gadd45g,
Gclc, Rgs16, Gdf15, Glo1, Gm10336, Gm10804, Gm1123, Gm15527, Gm15666, GM19491, GM19746, Gm20199, Gm2087, Gm7609, Gm8615, Gm8801, Gsta1, Gsta2, Gstm3, Gstp1, Gys2, H3c4, Hectd2os, Hook2, Hoxa5,
Hoxb5os, Hsd3b4, Hsd3b5, Hspa1a, Hspa1b, Hspb1, Hsph1, Ihh, Inpp5a, Bri3, Jun, Kcnk5, Kctd16, Klf10, Klf16, Krtap15-1, Lcn5, Lgalsl, Lhpp, LOC100503923, LOC102639841, Lrguk, Mafb, Maff, Mapk15,
Marveld2, Meg3, Mfsd2a, Mirg, Mogat1, Mpp4, Mss51, Mtnr1a, Myom3, Nat8, Noct, Nox4, Npff, Nr4a1, Nupr1, Oat, Obp2a, Ocln, Ocstamp, Ofd1, Olfm3, Omd, P4ha2, Pawr, Pex11a,
Pkd1l2, Plekhb1, Plet1os, Plin4, Pllp, Pnldc1, Pogk, Ppp1r3c, Prkd3, Proca1, Prxl2b, Rab30, Raet1a, Ren1, Rian, Rassf4, Rusc2, Sack1f, Serpina7, Serpinb1a, Sgk1, Sipa1l2, Slc10a2, Slc25a31, Slc25a33,
Slc25a47, Slc35e3, Slco1a1, Smad6, Snhg11, Spag1, Sparcl1, Spz1, Stbd1, Sucnr1, Supt4a, Susd4, Tax1bp3, Tcea3, Tex35, Tmprss3, Tnfaip8l1, Tnxb, Trib3, Trp53inp1, Txnip, Ufl1, Upk3bl, Uqcc5, Uty,
Wfdc2, Wipf3, Zdhhc19, Zfp276, Zfp61, Zfp74, Zfpm1

Down-regulated or lower (368):
Adgre1, AI195470, Gpcpd1, 4930423K06Rik, Plaat3, Pus7l, Mpst, Cd163, Oxct2a, Zfp870, Msmo1, Fzd8, Pcsk9, LOC100504837, Col4a5, 3110005L24Rik, AU014965, 5430400D12Rik, Clec7a, Tmem98, Nr1i2, Ccdc25, Timd4, Id3, Igtp,
BB045044, H2-Q7, Neat1, Ptk6, Fam25a, A430108G06Rik, Papolg, 2900042A17Rik, Rrs1, Grem2, Gm2897, Wif1, Samd9l, Zfp930, Adamdec1, Poln, Sult2a2, Rab39a, Nucb2, Pls1, Pde4b, Eif4e3, Fpr2, Kyat3, 4930414F18Rik,
Slc16a6, Rbp1, Tubgcp6, Dct, Gtpbp4, Saa2, 9030619P08Rik, Pmvk, Gbp10, Clta, Cd1d2, AU015263, Cbr1, P2ry14, Ifi44, Tet2, LOC100505066, Arhgef26, Ca2, AW112010, Cish, Tdpoz1, Ctla2b, Pnma8a, Fmo4,
Cybb, Hacd4, Rdh9, C1qc, Mvd, Tmem101, Ccnd1, Nt5e, Lrtm1, Alas1, D3Ertd740e, Rgs1, Smoc2, Abcd2, H2-Eb1, Nrep, Tbx2, Prl8a8, Nolc1, Rcan2, Alox15, 2010002M09Rik, Gbp2, Acnat2, Rsph4a,
D18ERTD232E, Cnga4, Sult3a1, Dntt, Cd5l, Fgl1, Tsr1, Gbp7, Cyp3a16, Pex26, Fmo3, Gbp3, Nampt, D130043K22Rik, Acss2, Cd74, Myadm, Casp4, Pla2g4a, Cyp3a44, Irgm1, H2bc21, Cyp3a41b, Xlr4c, Cd24a,
Htra4, Mks1, Ces4a, H2-Aa, Nfkbiz, Nrros, Gm8267, 4932439E07Rik, Bhlhb9, Slc22a27, Ppan, Ddn, Zbtb16, Ajuba, Ifit1, 1700003I16Rik, 5033403F01Rik, 2610300M13Rik, Dio1, Ccl27b, Pprc1, Ccl5, Gm10482, Serpina4-ps1, LOC100505087,
Trim13, Siglece, Trdmt1, Psmb9, Cfap300, Ccl6, Vmn1r53, 9430047G12Rik, Ccl27al, Sybu, Gbp8, AU014876, Lratd2, Esr1, Fabp7, Aldh1l1, D9Wsu90e, Folr2, Aif1, Cux2, Rarb, Hao2, GM3601, Pim1, Cyp17a1,
Jade3, Mup10, Zfp809, Iigp1, Aacs, H2-Q6, Hycc1, Gbp6, Nid2, Cyp2c68, E030016H06Rik, Ccdc68, H2-Q2, Eci3, Cep83os, 1110059E24Rik, Sult1e1, AU022531, 2310067E19Rik, BC025446, Btk, Calhm6, Fabp5, Nipal1, Clec2h,
Pink1, Zbp1, Cd52, Zyg11a, Spi1, Foxa2, Sqle, Cdh1, Id2, Ddx60, Nap1l3, 4930594M17Rik, Mtnap1, Zbed4, Zfp58, B3galt1, Zfp748, Rad51b, Bid, Xist, Usp18, Socs2, Pilra, Bbc3, 4930570G19Rik,
Cxcl9, Cyp51, C1qa, Ifi47, Lcn2, 4930581F22Rik, Nepn, BC089597, Slc23a1, Sult5a1, Grb10, Prlr, BC048546, Tceal8, Tmem71, Lss, Mmp19, Catspere2, Cyp4f16, Camkk2, Ear2, Vmn1r9, Pdilt, Hacl1, BC021614,
Apol9b, Cyp2g1, Tgm1, Cxcl14, Slc1a6, GM7111, Cyba, Mvk, Gadd45a, Nfe2, Gbp2b, H2-Ab1, Irgm2, Nhlrc1, Gm2788, Lilrb4a, Ugt2b37, Saa3, 7420700N18Rik, As3mt, Hmgcr, Fmo2, Orm3, Gm11266, Onecut1,
Lrp11, Epop, Sdr42e1, Elovl6, 6330525I24Rik, Spr, Lyz2, BC023105, Olig1, Btla, Tgtp1, Cyb561, Ptgds, Clec4f, Slc22a3, Nat8f1, Cyp2c39, Abhd8, Megf9, Csf1r, Abcb1a, A230059L01Rik, Pik3r1, Rad1, Nnmt,
Pcolce2, Atp6v0d2, Hmgcs1, Atp6v0e2, St3gal4, Marco, Vnn1, L1td1, Nop58, Gm15085, Rsl1, P2ry12, 9330112F22Rik, Prom1, 1700023H06Rik, Pla1a, Igha, Rtn4, Tbc1d8, Nbdy, Ctsc, BC053393, Dapk2, 2610306M01Rik, Gng7,
Ap1s3, Ly6a, B830008J18RIK, Treml4, Hk2, Slc22a26, P2ry6, Zfp784, Dhcr7, Clec4a3, Vsig4, Rps4l, D230044B12Rik, Wdr45b, Hsd3b1, Gm19966, Mmd2, Pld4, Wnt5b, Cyp7a1, Htr1d, Tuft1, Col15a1, Heg1, Hsbp1l1,
Mapk8ip1, Osgin1, Plxnb1, Idi1, Slc43a1, B4galt1, Fasn, Rdh11, Ifitm1, Sc5d, Il18bp, Grk3, Lpl, LOC548102, Mpeg1, 2810416G20Rik, D130062J21Rik, H3c15

Gene set: Pink1 KO mouse GSE60413 sample 2276
Study: GSE60413
